# BBC3

Organism: Homo sapiens
Source: Enrichr library LINCS L1000 CRISPR KO Consensus Sigs
Set type: genes differentially expressed after knockdown, knockout, mutation or overexpression of the named gene
Resource: https://maayanlab.cloud/sigcom-lincs/#/Download

Up-regulated or higher (248):
AACS, ACVR1B, ADM, ALDH3B1, ALDH3B2, ANGPTL4, APH1A, AQP3, AREG, ARHGEF3, ARPC5L, ASCL1, ATP6V0B, ATP6V1A, BAALC, BAX, BBC3, BBOX1, BBX, BCAT1, BCL3, BGN, BID, BLVRB, BMP4,
BTG2, CA12, CA2, CA6, CALR, CAMK2N1, CARHSP1, CARMIL1, CASP2, CCND3, CD37, CD55, CD74, CD9, CDKN1A, CEBPA, CEBPB, CEMIP, CHAC1, CLDN1, CLDN10, CLTB, CNTN1, COL11A1, CRABP2,
CRCT1, CRNN, CRYAB, CSGALNACT1, CST1, CST2, CST4, CST6, CSTA, CSTB, CTSD, CTSV, CXADR, CXCL3, CXCL5, CXCL8, DDX21, DEFB1, DHRS2, DNAJA3, DNAJB1, DSG3, DSP, EGR1, EIF3A,
EIF5A, ELANE, ELF3, ENC1, EPB41L1, EPS8L1, EREG, ERP44, ETFB, ETHE1, FCN1, FDX1, FDXR, FLG, FOLR1, FOXC1, FOXD1, FST, FXYD2, GALNT1, GALNT14, GDF15, GJA1, GPRC5A, GRHPR,
GSTP1, HBB, HIGD2A, HK2, HMGCS1, HMOX1, HNRNPA0, HS2ST1, HSPA1A, HSPB1, HTRA1, IL17RA, INHBA, IPO13, JUNB, KCNJ15, KLK10, KLK11, KLK5, KLK6, KLK7, KLK8, KRT23, KRT7, LCN2,
LMNB1, LMO2, LTF, MAL, MALL, MAX, MBD2, METRN, MPO, MRPL18, MSLN, MT1H, MT1HL1, MYH10, MYO6, MYOF, NANS, NCALD, NEU1, NMU, NPEPL1, NRGN, NRN1, NUDT9, P3H2,
PDZK1IP1, PF4, PI3, PITX1, PLBD1, PLIN2, PLIN3, PLK2, PLK3, PNPLA2, POLD4, PPARG, PPBP, PPIF, PPL, PPP1R13L, PPP1R15A, PPP1R3C, PRPF4, PRSS3, PSCA, PSMD5, PTK2B, PTX3, QPCT,
RAB11FIP1, RAB25, RAB5IF, RASAL1, RBP1, REEP5, RFC2, RGS4, RHCG, RHOB, RRS1, S100A12, S100A7, S100A8, S100A9, S100P, SAT1, SCEL, SCNN1A, SERPINB2, SERPINB5, SGK1, SH3GLB1, SH3YL1, SHB,
SIK1, SIRPA, SIRT3, SLC11A1, SLC12A8, SLC1A1, SLC2A3, SLC31A2, SLC6A3, SLPI, SNAP25, SORBS3, SOX9, SPINK5, SPRR1A, SPRR1B, SPRR2B, SPRR3, STXBP2, SYT1, TACSTD2, TESC, TGFA, TGFB1, TGM1,
THBS2, TM4SF1, TMED3, TMEM132A, TMEM243, TNIP1, TPD52L1, TPM4, TRIM16, TSPO, TUBA4A, TUFT1, U2AF1, UBXN7, UPK1B, VIPR1, WWC1, ZFP36, ZMAT3, ZNF185, ZNF395, ZNF91, ZYX

Down-regulated or lower (242):
EPHX2 GZMA TMSB15A CD302 KCND3 CHN2 FGF13 FKBP11 TFPI GPR18 DIXDC1 AIDA ARG2 CXCL13 ADH1B CCL4 FGL2 PRDX2 RARRES1 GZMB CPA3 FOXF1 CD81 CDKN2A RUFY3
PRKCB ZEB2 DST KCNAB1 PTGIS PRKAR2B IGF1 ENPP1 ACSL5 ISL1 CTSK EIF1AY GK CYP1B1 OGFOD3 FANCL PBX3 CLIC2 CDC42EP3 ATP8A1 IDO1 LPCAT1 ABCA5 RGS1 SELENBP1
SPRED2 RARRES2 PFDN4 TOX3 KCNJ2 PSMA2 KAT2B CD52 SETMAR RTN1 TMEM158 TNKS CD40 CTSC SLC5A6 JCHAIN PTGER4 DPYD CD8A NR3C2 CYP3A4 IFI44L EPB41L3 GSTT1 GALNT7
PENK ADAMDEC1 GPR171 DPY19L1 OLFM4 VAMP1 MME ANKRD10 ABCB1 COL14A1 PLPP3 NEFH MPPED2 TRMT5 RTN2 PDZD2 CXCL11 DDX60 SFRP4 RSRP1 HMGN2 P2RY14 SI KANK2 OGN
IFI27 LANCL1 ITGA4 ADH1C RAB38 LSM5 PNISR PRF1 DCN PLA2G2A LGR5 FAM3C THAP12 PAGE4 HPGD SMCHD1 KCNN2 TMEM255A DESI2 AKAP7 LUM MAOA CYP2C9 HMGB2 GOLGA8A
FXYD1 XPO7 APOBEC3G XAF1 A2M ANK2 SLC37A4 PTTG1 SFTPA2 TFAP2A CLCA1 IL7 FAXDC2 YTHDF3 TSPAN7 DENND1B AZGP1 COL4A6 FIS1 GSAP STK26 SERPINF1 SFN REG3A CYP3A7
CERK TARDBP FRZB HSD17B6 ENPP2 NFATC3 CD38 CCL19 HLA-DQA1 MMP12 ABCA8 PTGDS IL17RB CAVIN3 TRAF5 BAG2 SAMSN1 TARP ENPP4 GOLGA8H PPP3CB SDC3 RPL10 SELENOP MAF
ZBTB10 DNASE1L3 ZBTB20 IFI16 FABP1 UGT2B17 ARPP19 MDK LYST CFHR2 CNN3 METTL3 SORBS1 C4BPA CXCL10 NANOG SYNE1 COL21A1 CHRDL1 KMO ZNF589 TMEM176B RUNDC3B ZBTB18 NLGN4X
SPRY2 RNASE1 TGM2 SLC38A4 GZMK GCH1 LCK PTP4A2 SKP2 THBS1 HNMT NELL2 AKR7A2 RAMP1 PLAT PLN DUT ALDH1A2 COL4A5 UBL3 GREB1 CXCL9 EPHB2 AMT GPR183
EFNB2 TXLNA CDC20 PLA2G7 NID1 NES LPXN CDO1 GNG11 OLFM1 TBX3 SLAMF7 RSAD2 LUC7L3 SUCLG2 SNX10 ALG13
